ALKBH6
Homo sapiens, CM4AI KOLF21J CRISPRi Gene Perturbation Atlas, Harmonizome

Up-regulated genes (232):
ABCG8, ABRA, ACE2, ACKR1, ACOT1, ADGRG1, ADHFE1, ADRA1B, AGTRAP, ALDOB, ANGPTL5, ANTXRL, APOBR, APOC4, APOL3, ARHGAP15, ARHGDIB, ARLN, ARPP21, ARSH, ASIC3, ATP10B, AZGP1, BARX2, BFSP2,
BNIP1, BSG, C10orf67, C11orf16, C18orf63, C1QTNF9B, C2CD4B, C2orf66, C2orf68, CANX, CATSPERZ, CCDC70, CD48, CD83, CD93, CDH10, CFAP45, CFAP61, CFI, CHRNA6, CHST5, CLDN34, CMPK2, CPB1, CPLANE2,
CRABP2, CRYGB, CSAG3, CTXN2, CX3CR1, CYP2A6, CYSLTR1, DDT, DHRS7, DMP1, DMRT3, DMRTC1B, DUS2, DYNAP, EDDM3A, EIF5A2, EMILIN1, EPGN, ERVV-2, EXOC1L, F7, FABP4, FBXO39, FGA, FGFBP2,
GALR3, GAS2L2, GATA1, GBA3, GDAP2, GH2, GJA10, GJB5, GLYATL1B, GNPAT, GPD1, GPR150, GPR35, GPR62, GYPE, HBP1, HES7, HMGCR, HSD17B1, IL6, INCA1, ITGAM, ITGAX, KCNE2, KCNJ18,
KCNK4, KCTD4, KIR3DL2, KLK12, KMO, LACC1, LCP2, LGALS12, LMTK1, LRRC3C, LRRC61, LRRN4, LTF, LY96, MAGED4, METTL27, MINDY4B, MMP20, MPP2, MRFAP1L2, MRPL28, MRPS2, MYBPC1, MYO1G, MYO1H,
MYOT, NCKAP1L, NECTIN4, NEURL3, NFRKB, NGB, NOL10, NPIPA9, OR2AJ1, OR4M2, OR7C1, OTX1, P2RX1, P2RY13, PALS1, PCBP2, PCDH12, PCDH9, PCDHA8, PCDHB10, PCDHGB3, PHYHD1, PLAAT4, PNLIPRP2, PNMA8B,
PPP1R12B, PPP1R3G, PRDM8, PRSS33, PTK6, PTP4A1, RELL1, RERGL, RESP18, RLN3, RPA4, RPL27, RPL41, RSPO3, SAMD14, SAMD5, SAMD7, SCG2, SDS, SERPINB12, SERPINB4, SFTA2, SHOX2, SIGLEC15, SLC22A9,
SLC23A1, SLC45A2, SLC6A13, SLC7A13, SLITRK1, SLURP2, SMIM31, SMPD3, SNRPD3, SNX25, SOCS1, SOWAHA, SP6, SPHKAP, SPI1, SRD5A1, SSTR5, ST8SIA1, STAP1, SULF2, SV2C, TARP, TBC1D26, TBR1, TEX19,
TEX38, TIGIT, TMCO4, TMEM115, TMEM38A, TMPRSS15, TNFSF13B, TNFSF14, TPRA1, TPSAB1, TREML1, TSGA13, TSHZ1, UBC, ULBP1, ULK3, UPK3BL2, UROC1, VAX2, VMP1, VN1R1, VSTM2L, WDR4, WNT16, WNT7B,
XCL2, ZC3H12D, ZDHHC3, ZFYVE19, ZNF441, ZSCAN4, ZSCAN5A
